Gene list: CPD003 MCF7 24H-letrozole-10.0
Species: Homo sapiens
Database: Enrichr library LINCS L1000 Chem Pert
Set type: genes differentially expressed after treatment with a drug or compound
Resource: https://clue.io/

Up-regulated or higher (26):
- ADGRG1 (adhesion G protein-coupled receptor G1)
- AKAP13 (A-kinase anchoring protein 13)
- ASRGL1 (asparaginase and isoaspartyl peptidase 1)
- CCP110 (centriolar coiled-coil protein 110)
- CEBPZ (CCAAT enhancer binding protein zeta)
- CNPY3 (canopy FGF signaling regulator 3)
- COPZ1 (coat protein complex I subunit zeta 1)
- CPD (carboxypeptidase D)
- DNMT1 (DNA methyltransferase 1)
- HUNK (hormonally up-regulated Neu-associated kinase)
- IGHM (immunoglobulin heavy constant mu)
- IL16 (interleukin 16)
- ITGA2B (integrin subunit alpha 2b)
- ITPKC (inositol-trisphosphate 3-kinase C)
- KCNJ5 (potassium inwardly rectifying channel subfamily J member 5)
- KCNMA1 (potassium calcium-activated channel subfamily M alpha 1)
- L1CAM (L1 cell adhesion molecule)
- PLCE1 (phospholipase C epsilon 1)
- PPFIBP2 (PPFIB scaffold protein 2)
- SLC27A3 (solute carrier family 27 member 3)
- SYNRG (synergin gamma)
- TBC1D1 (TBC1 domain family member 1)
- TNFAIP8 (TNF alpha induced protein 8)
- UBR7 (ubiquitin protein ligase E3 component n-recognin 7)
- XK (X-linked Kx blood group antigen, Kell and VPS13A binding protein)
- ZNF329 (zinc finger protein 329)

Down-regulated or lower (21):
- ASGR2 (asialoglycoprotein receptor 2)
- ESRRA (estrogen related receptor alpha)
- PSMB10 (proteasome 20S subunit beta 10)
- IGFBP1 (insulin like growth factor binding protein 1)
- BRCA2 (BRCA2 DNA repair associated)
- AKR1C1 (aldo-keto reductase family 1 member C1)
- DKK3 (dickkopf Wnt signaling pathway inhibitor 3)
- DHRS12 (dehydrogenase/reductase 12)
- CELA2B (chymotrypsin like elastase 2B)
- ERAP1 (endoplasmic reticulum aminopeptidase 1)
- GABRA4 (gamma-aminobutyric acid type A receptor subunit alpha4)
- GZMB (granzyme B)
- IKBKE (inhibitor of nuclear factor kappa B kinase subunit epsilon)
- DKC1 (dyskerin pseudouridine synthase 1)
- CASP10 (caspase 10)
- CALM1 (calmodulin 1)
- APOC4 (apolipoprotein C4)
- DRD1 (dopamine receptor D1)
- DDX60 (DExD/H-box helicase 60)
- CMAS (cytidine monophosphate N-acetylneuraminic acid synthetase)
- GP9 (glycoprotein IX platelet)
